Screen: Phagocytosis genes in U-937
Species: Homo sapiens
Database: BioGRID ORCS
Description: Authors exposed cells to 4.3 um diameter superparamagnetic beads then used magnetic selection and sequencing to identify cells where particle uptake (phagocytosis) was affected.|gRNAs with positive combo effects are enriched in the magnetically bound fraction and represent genes that are necessary for efficient phagocytosis. Genes with negative  combo effects are depleted in the  magnetically bound fraction and represent genes that inhibit phagocytosis
Cells: U-937 (Lymphoma Cell Line)
Setup: Timecourse, 5 Days
Phenotype: phagocytosis
Library: Bassik Human CRISPR Knockout Library (CRISPRn, knockout, Cas9)
Format: Pool, phenotype screen
Genes scored: 20500
Analysis: CasTLE
Hit criterion: Score.1 (CasTLE Score) > 21.0
Study: Haney MS (2018), PMID 30397336

Hits (101):
- NHLRC2 (NHL repeat containing 2): CasTLE Score 128
- TM2D2 (TM2 domain containing 2): CasTLE Score 126
- TLN1 (talin 1): CasTLE Score 112
- FERMT3 (FERM domain containing kindlin 3): CasTLE Score 106
- LCMT1 (leucine carboxyl methyltransferase 1): CasTLE Score 100
- ITGAL (integrin subunit alpha L): CasTLE Score 90.2
- ICAM1 (intercellular adhesion molecule 1): CasTLE Score 83.7
- ITGB2 (integrin subunit beta 2): CasTLE Score 78.6
- SYS1-DBNDD2 (SYS1-DBNDD2 readthrough (NMD candidate)): CasTLE Score 74.6
- TLE3 (TLE family member 3, transcriptional corepressor): CasTLE Score 73.3
- TM2D3 (TM2 domain containing 3): CasTLE Score 72.4
- ABI1 (abl interactor 1): CasTLE Score 65.4
- PTPN7 (protein tyrosine phosphatase non-receptor type 7): CasTLE Score 62.6
- RPS6KA1 (ribosomal protein S6 kinase A1): CasTLE Score 56.8
- STUB1 (STIP1 homology and U-box containing protein 1): CasTLE Score 55
- NCKAP1L (NCK associated protein 1 like): CasTLE Score 51.8
- KAT6A (lysine acetyltransferase 6A): CasTLE Score 49.9
- PLEK (pleckstrin): CasTLE Score 49.8
- MEF2D (myocyte enhancer factor 2D): CasTLE Score 49
- PRKCB (protein kinase C beta): CasTLE Score 47.6
- OTUB1 (OTU deubiquitinase, ubiquitin aldehyde binding 1): CasTLE Score 47.1
- PPME1 (protein phosphatase methylesterase 1): CasTLE Score 46.6
- TBL1XR1 (TBL1X/Y related 1): CasTLE Score 46.6
- ARFRP1 (ARF related protein 1): CasTLE Score 45.2
- SYS1 (SYS1 golgi trafficking protein): CasTLE Score 45
- UBE2D3 (ubiquitin conjugating enzyme E2 D3): CasTLE Score 43.3
- JMJD6 (jumonji domain containing 6, arginine demethylase and lysine hydroxylase): CasTLE Score 42.7
- ZNF217 (zinc finger protein 217): CasTLE Score 40.8
- XPR1 (xenotropic and polytropic retrovirus receptor 1): CasTLE Score 38.7
- PRKCD (protein kinase C delta): CasTLE Score 37.5
- ELAVL3 (ELAV like RNA binding protein 3): CasTLE Score 37.2
- EIF3K (eukaryotic translation initiation factor 3 subunit K): CasTLE Score 36.9
- ERP44 (endoplasmic reticulum protein 44): CasTLE Score 36
- USE1 (unconventional SNARE in the ER 1): CasTLE Score 35.4
- LTAP1 (lipid transport auxiliary protein 1): CasTLE Score 35.3
- SNX17 (sorting nexin 17): CasTLE Score 35.2
- CYFIP1 (cytoplasmic FMR1 interacting protein 1): CasTLE Score 35.1
- MTA2 (metastasis associated 1 family member 2): CasTLE Score 34.6
- GAPDH (glyceraldehyde-3-phosphate dehydrogenase): CasTLE Score 33.3
- KIF20A (kinesin family member 20A): CasTLE Score 33.3
- WAS (WASP actin nucleation promoting factor): CasTLE Score 33
- DOT1L (DOT1 like histone lysine methyltransferase): CasTLE Score 32.6
- CHIC2 (cysteine rich hydrophobic domain 2): CasTLE Score 31.2
- CCNC (cyclin C): CasTLE Score 31.2
- PCNX1 (pecanex 1): CasTLE Score 30.5
- MCM3 (minichromosome maintenance complex component 3): CasTLE Score 30.5
- TM2D1 (TM2 domain containing 1): CasTLE Score 30.3
- ALG11 (ALG11 alpha-1,2-mannosyltransferase): CasTLE Score 30.1
- HIKESHI (heat shock protein nuclear import factor hikeshi): CasTLE Score 29.8
- PTPRC (protein tyrosine phosphatase receptor type C): CasTLE Score 28.8
- ANAPC2 (anaphase promoting complex subunit 2): CasTLE Score 28.5
- CD93 (CD93 molecule): CasTLE Score 28.2
- AHSA1 (activator of HSP90 ATPase activity 1): CasTLE Score 28
- FURIN (furin, paired basic amino acid cleaving enzyme): CasTLE Score 27.7
- MYO9B (myosin IXB): CasTLE Score 27.5
- LDLR (low density lipoprotein receptor): CasTLE Score 26.6
- ALG12 (ALG12 alpha-1,6-mannosyltransferase): CasTLE Score 26.5
- PPP6R1 (protein phosphatase 6 regulatory subunit 1): CasTLE Score 26.3
- KCTD5 (potassium channel tetramerization domain containing 5): CasTLE Score 26.3
- BCL11A (BCL11 transcription factor A): CasTLE Score 26.3
- LZTR1 (leucine zipper like post translational regulator 1): CasTLE Score 26
- GFI1 (growth factor independent 1 transcriptional repressor): CasTLE Score 25.9
- TBC1D10B (TBC1 domain family member 10B): CasTLE Score 25.8
- CEBPE (CCAAT enhancer binding protein epsilon): CasTLE Score 25.8
- VPS54 (VPS54 subunit of GARP complex): CasTLE Score 25.6
- NF1 (neurofibromin 1): CasTLE Score 25.5
- TMEM203 (transmembrane protein 203): CasTLE Score 25.3
- CALR (calreticulin): CasTLE Score 25.3
- RAB10 (RAB10, member RAS oncogene family): CasTLE Score 25.2
- SPRED2 (sprouty related EVH1 domain containing 2): CasTLE Score 25.2
- BLTP1 (bridge-like lipid transfer protein family member 1): CasTLE Score 25.1
- PAXBP1 (PAX3 and PAX7 binding protein 1): CasTLE Score 24.8
- SLC38A2 (solute carrier family 38 member 2): CasTLE Score 24.8
- RPL28 (ribosomal protein L28): CasTLE Score 24.7
- ABT1 (activator of basal transcription 1): CasTLE Score 24.4
- NAPG (NSF attachment protein gamma): CasTLE Score 24.3
- PRELID1 (PRELI domain containing 1): CasTLE Score 24.3
- SBDS (SBDS ribosome maturation factor): CasTLE Score 24.1
- PRPH2 (peripherin 2): CasTLE Score 24.1
- AFF2 (ALF transcription elongation factor 2): CasTLE Score 24
- ACSL4 (acyl-CoA synthetase long chain family member 4): CasTLE Score 24
- PRKD2 (protein kinase D2): CasTLE Score 23.8
- UBE2J1 (ubiquitin conjugating enzyme E2 J1): CasTLE Score 23.5
- BRK1 (BRICK1 subunit of SCAR/WAVE actin nucleating complex): CasTLE Score 23.2
- P2RX1 (purinergic receptor P2X 1): CasTLE Score 23.2
- FNDC3B (fibronectin type III domain containing 3B): CasTLE Score 23.1
- COPS9 (COP9 signalosome subunit 9): CasTLE Score 22.7
- RIC8A (RIC8 guanine nucleotide exchange factor A): CasTLE Score 22.7
- COQ10B (coenzyme Q10B): CasTLE Score 22.6
- NUDCD2 (NudC domain containing 2): CasTLE Score 22.6
- NCOR1 (nuclear receptor corepressor 1): CasTLE Score 22.5
- NSMCE2 (NSE2 SUMO ligase component of SMC5/6 complex): CasTLE Score 22.3
- SRRD (SRR1 domain containing): CasTLE Score 22.3
- CCNH (cyclin H): CasTLE Score 22.1
- TUSC1 (tumor suppressor candidate 1): CasTLE Score 22.1
- CCNF (cyclin F): CasTLE Score 21.7
- NIP7 (nucleolar pre-rRNA processing protein NIP7): CasTLE Score 21.7
- TNPO1 (transportin 1): CasTLE Score 21.7
- JKAMP (JNK1/MAPK8 associated membrane protein): CasTLE Score 21.5
- WASF2 (WASP family member 2): CasTLE Score 21.2
- ZMYND8 (zinc finger MYND-type containing 8): CasTLE Score 21.1
